Organism: Homo sapiens
Source: Enrichr library Diabetes Perturbations GEO 2022
Set type: genes differentially expressed in disease samples or models against controls
Resource: https://appyters.maayanlab.cloud/#/Gene_Expression_T2D_Signatures

Up-regulated or higher (179):
ACADSB, MYH4, MB, GSTM3, HSD3B2, FABP5, AOX1, ORM1, C9, GSTM1, LYPLA2, GKAP1, SUSD4, HAL, DPY19L3, MEIOB, CTRB1, GSTM2, PLA1A, SARNP, RNF217, ATP2A1, SLCO2A1, HTATIP2, OBP2A,
CPA2, SDSL, PNLIP, GTPBP4, LPL, AS3MT, SMARCAD1, PDILT, ATP11C, URAD, LIG4, DDX3X, TSTD3P, SLC25A48, DBT, FAM13A, C6, ACMSD, MTF2, PHKG2, RNASE1, GSTP1, SYCN, AVPR1A, WAPL,
SMAD9, USP3, KRR1, ADGRF1, PDIA5, OSGIN1, TPP2, ACTA1, PRPF40A, CYP7A1, TCF12, GTF2E1, RBM25, CNP, APRT, TNPO1, MPI, CTRL, GPCPD1, EGFR, BCL6, IFITM2, MR1, PRKAR2A, COLEC12,
PNLIPRP1, CDH1, TPGS2, ATXN1, MPV17L, SLC25A4, CSAD, LPP, IRF6, SIN3A, TMEM209, SMC3, ITGA5, MPEG1, BDH2, PDE3B, TCP11L2, WDR83OS, GADD45G, GSTA4, YES1, CYP2R1, HNRNPH2, CYP7B1, SEC63,
PCMTD1, APPL1, USP34, PDLIM1, PLA2G1B, CRYL1, PTPN3, CPB1, DHRS9, CCDC186, ANGPTL6, MYO1B, PTPRJ, CYP39A1, IRF5, GGH, TRDN, ASNS, USP8, TFF3, ZG16, DDC, ROCK1, SDF2L1, MYH10,
PHF20L1, ALDH1B1, ETNPPL, LIFR, DSG2, UPF2, ELOVL3, PPP4R2, FBXO21, SAA1, ALS2, TCAIM, ID3, HMGN5, ASL, NIPBL, NEB, EMC2, RPL36A, SENP6, UGDH, KLHL28, DNAJC21, NAT8, MPHOSPH10,
RBM3, ITIH5, CPS1, GLS2, UPP2, C8B, CTH, ZBTB20, WAC, ORM2, FBXO30, PRODH, OAT, LSG1, CLOCK, QSER1, STEAP3, HAMP, HK1, IKBKG, DHRS11, ETHE1, NOP58, ASPRV1, PIR,
IL1R1, APOM, C2, SLC13A2

Down-regulated or lower (189):
AACS, ABCB4, ABCC3, ABCD2, ABCD3, ABHD2, ACACA, ACADL, ACADS, ACAT1, ACOT1, ACOT2, ACOT4, ACOT8, ACOX1, ACSL1, ACSS3, ADAMTS9, AGPAT3, AGT, ALAS1, ALDH3A2, ANGPTL4, APOA4, AQP4,
AQP8, ARSG, ATP7B, BDH1, CCND1, CD36, CFP, CHPT1, CHRNA2, CLDN12, COASY, CPT1A, CPT2, CRAT, CSRP3, CYP46A1, D2HGDH, DBP, DECR1, DECR2, DHRS4, DIO1, ECH1, ECI1, ECI2,
EEPD1, EGLN1, EHHADH, ELOVL2, ELOVL5, EPHX2, EPM2AIP1, FABP2, FADS1, FADS2, FASN, FGD6, FGF21, FGFRL1, FGL1, FITM1, FNIP2, FZD8, G0S2, GALE, GAS6, GATB, GBE1, GCK, GPAM,
GPD2, GPRC5C, HADH, HADHB, HGFAC, HMGB1, HMGCL, HMGCR, HMGCS2, HSD17B13, HSDL2, HYI, HYKK, IKZF5, INHBC, INHBE, JOSD1, KDSR, KLF10, KLHL42, LAMB3, LCN2, LDHA, LIPG, LMBR1L,
LPCAT3, LPIN2, LRRC28, LRRC42, LY86, MACROD2, MFSD2A, MGLL, MLYCD, MMADHC, MMD, MVD, NCEH1, NNT, NR1I3, NRG4, NRP2, OLFM3, OPLAH, PANK1, PAQR7, PAQR9, PCTP, PERP, PEX11A,
PGM3, PKLR, PLIN2, PLPP5, PLTP, PNPLA3, POLD2, POLR3E, PRODH2, PUS7, RAB30, RARRES1, RBM33, RDH16, RDM1, RETSAT, RGS16, RTN4, SEC22C, SEL1L3, SEMA5B, SERF2, SERINC2, SERPINA6, SERPINA7,
SLC10A2, SLC16A5, SLC17A4, SLC17A8, SLC20A1, SLC22A5, SLC22A7, SLC23A2, SLC25A20, SLC25A25, SLC25A30, SLC25A47, SLC27A2, SLC4A4, SLC6A16, SLC6A9, SPON2, SRD5A3, SSH2, ST6GAL1, STAP1, SUCLG1, THRSP, TIPE1, TMEM184B,
TMEM53, TMEM86A, TOR1B, TSPAN31, TTC23, TYSND1, UCK1, UCP2, UGT3A1, VNN1, VWA8, VWCE, WEE1, ZBED5

Gene set: GSE43106 FatDiet C3HeB FeJ Mm Chip Liver
Study: GSE43106
